Organism: Homo sapiens
Source: Enrichr library LINCS L1000 Chem Pert
Set type: genes differentially expressed after treatment with a drug or compound
Resource: https://clue.io/

Up-regulated or higher (64):
ADCYAP1 ADH5 ALG12 AP3S2 APEH APOE ASAP3 ASMTL ASRGL1 ATF5 BHLHE40 C2CD5 CACNG4 CACNG5 CBLL1 CCL25 CDHR1 CFH CTRB2 CYP2W1 DCAF10 DDX31 DPM2 EDAR EI24
ERLIN1 ETV2 FAM234B FBXL12 FOXM1 GAPDH HSD17B11 INF2 ING1 ITGB5 ITGBL1 ITPK1 KAT7 KCNK5 KHDRBS3 KIF15 MAU2 MVB12B NRXN2 PNP PPARG PPP2R5D PRKCI PROS1 PRPF18
PRY PTK2B RPAIN RTN3 SIGLEC8 SMC1A SNCA SPICE1 STEAP1B STK10 TAPBPL TJAP1 TRIM13 UBQLN2

Down-regulated or lower (77):
COL4A6, DEGS1, ATP2A3, LSR, CENPA, CES3, DAXX, DYNLL1, BOP1, CD86, ALDH9A1, ANXA2, CNOT4, FXYD3, GPX7, GAS7, TGFBR2, PSME2, CD47, CLEC1B, RALA, ELK4, ARL1, ALAD, DDX19A,
DBN1, ANXA11, FLAD1, OXCT1, ACTB, GMIP, ACOT13, ALDOA, ALOX12B, TFDP1, H2BC5, LAGE3, C2CD2, EIF4EBP1, ARHGDIB, CASP3, CDKL5, SACK1E, EED, FERMT2, GFI1B, ATP6V1D, GUCY1A2, FLJ11292, CXCL2,
APAF1, ALDH6A1, AMH, IARS2, FOLH1, BABAM2, CR2, AMD1, ARAP2, CASP10, RNH1, TIMM17B, KIFBP, CYP2D6, DDOST, CDC16, PTPRC, ZNF586, RETREG2, DSP, ADAM5, JMJD6, MYL9, STAT5B, ALOX12,
DUSP3, CHD3

Gene list: CPC019 MCF7 24H-BRD-K06405410-10.0
